# GENES_CORRELATED_WITH_CDK4_DEPENDENCY

Organism: Homo sapiens
Source: MSigDB 2026.2.Hs, computational perturbation signatures

Genes correlated with the sensitivity to CRISPR knockdown of gene CDK4. The procedure to generate this gene set is as follows: we began by generating a CRISPR sensitivity vector using the negative relative cell viability readouts from the DepMap CRISPR screen (release 25Q3, Broad Institute) for gene CDK4. We aligned this dependency data with DepMap global mRNA expression data (CCLE mRNA, release 25Q3), retaining only the 1,106 cell lines present in both datasets. The overlapping samples were randomly partitioned into a Training Set (66%) and a Test Set (34%). Using an information-theoretic association metric, we quantified the association between the CRISPR dependency target and the mRNA expression of every gene in the training set. This process ranked genes based on how closely their expression aligned with the specific gene CDK4 CRISPR dependency. Subsequently, we performed a gene set optimization procedure. Using varying numbers of the top-ranked genes we constructed candidate gene signatures. We then computed the association of their ssGSEA-derived enrichment scores against the CRISPR target, and identified the gene set size that maximized the association score in the training data. This procedure defined the final genetic perturbation-based gene set for gene CDK4. Finally, we validated the gene set against the target in the test set to ensure it exceeded a minimum association threshold (0.20).

Members (20):
SPRY4, CCND1, SLC66A3, LAMB2, TWF1, SUCLG2, TSPAN31, CD63, TSFM, SPATA20, RHBDF1, DECR2, RPS27L, MYEOV, TRPM4, FYCO1, TMBIM4, MLPH, SLC61A1, METTL1
